LIPA
Homo sapiens, Enrichr library LINCS L1000 CRISPR KO Consensus Sigs

Set type: genes differentially expressed after knockdown, knockout, mutation or overexpression of the named gene
Resource: https://maayanlab.cloud/sigcom-lincs/#/Download

Up-regulated or higher (246):
RASA4, SFRP1, ATP5F1D, MT1HL1, KRT16, CXCL8, FEZ1, GBP2, SCARB1, ZNF43, ENC1, FOXO1, KRT23, CA12, ZYX, POU2AF1, TUBB2B, APOH, GABRP, NSG1, NINJ1, GADD45A, DEFB1, FKBP11, S100A7,
TMPRSS3, ADGRL2, POSTN, CLEC2D, IFI44L, LYPD1, MDK, THSD7A, FCGBP, BCAT1, CDC20, GOLGA8A, BPI, HMOX1, KRT5, CXCL5, SAMD9, INSR, KRT17, ANKRD11, ANK2, SGCE, CFI, ITM2C, BST2,
EIF2AK2, CP, MT1H, MAGEA6, ROBO1, FRS2, ISLR, FGA, PCOLCE, SPATS2L, QPRT, TM4SF1, TRIP6, LY6D, EGR1, SLC2A3, FSCN1, TCIRG1, RIOX2, PIGP, GNG5, KLF2, GOLT1B, CFD, STK26,
GMFG, KRT14, OAS2, BRD4, CBS, PLEKHB1, PELO, ISYNA1, MT1M, ANGPT2, PHLDA1, CRABP2, ADAMTS5, MAGEA3, DDR2, ALB, SPR, PODXL, DLD, CLIC5, CCN2, MT1F, ATP6V1B1, EGLN1, PDGFA,
UCHL1, CEBPB, KLF7, SPTAN1, JMJD6, LGALS3BP, NT5E, SPATA20, MARCKSL1, PNMA8A, MMD, PDLIM4, TCEAL2, DHRS2, AGRN, TMEM185B, MSL1, MT1X, MT2A, CA2, CAVIN3, PRKAR2B, KRT15, BTG3, IFI27,
CSRP1, RBP1, SLPI, IGFBP1, ETS1, PLSCR1, ZFPM2, ANPEP, TMEM45A, ID3, PDE10A, SNAI2, ASS1, COCH, PPP1R16B, SLC12A8, IFT25, CHL1, COL6A2, CRK, MX1, DUSP9, MAGEA12, TFPI, LAP3,
SELENOP, NSMF, SLC16A5, S100A2, WT1, CHAC1, MBOAT7, WFDC2, F13A1, LRRFIP1, SERPINB2, RTP4, PI3, PLAUR, DCN, VTN, TYMP, MDM2, OLFML3, ORM1, LY6E, PEG3, OBSL1, BCL2L2, IFI44,
SERPINA5, CORO1B, MUC16, CFB, AK1, PEG10, CLTB, TXLNA, CCL20, PRKCA, S100A9, MT1E, PTGES, NFATC3, RNF19B, FOXG1, GAB2, SELENBP1, KLK10, INAVA, BAG2, COL6A1, FMOD, CTBS, LMO2,
MT1G, LPAR6, KRT19, KRT7, HSPA1A, NID1, SMARCD3, S100P, IFITM3, MSRB2, SERPINB1, DSP, FGB, DLK1, FOLR1, KLK5, GAS1, LTF, GPRC5B, IFRD1, ZNF281, CHD7, ISG15, ADAM10, RBM47,
PLCL1, CD248, CEACAM1, PLK2, PTX3, MUC5B, TCN1, PRAME, SF3A2, MX2, MXRA5, SP100, TYMS, SLIRP, TRIM29, XAF1, HSPA6, MAGEA1, ZFP36, SERPINH1, CLEC11A

Down-regulated or lower (246):
ABCC4, ABLIM1, ABLIM3, ACE2, ACSL5, ACTL6A, ADAMDEC1, ADGRG6, ADO, AGR2, AKR1C1, AKR1C2, AKR1C3, ALCAM, ALDH1A1, AMACR, AMD1, ANOS1, ANXA13, APLP2, APOC1, APOD, AQP1, AQP3, AQP4,
AR, ASRGL1, AXL, BASP1, BCL11A, BLNK, BMP4, BNIP3, BNIP3L, BUB3, C1QTNF3, C4BPA, CADM1, CAPG, CASP7, CAV1, CCL18, CD1E, CD2, CD300A, CD36, CD44, CD84, CD9, CDK19,
CDKN2A, CELSR1, CEMIP, CHIT1, CHN2, CHST15, CIT, CLCA1, CLEC10A, CLIC3, CNPY3, CPA3, CPVL, CRYBG1, CRYM, CSF2RB, CTBP2, CTSC, CTSS, CTSW, CUTC, CUX2, CXCL14, CXCL9, CXCR4,
CYB5A, DAB2, DAPK1, DEPTOR, DES, DLC1, DNAJA3, DNAJC12, EEF1A2, EIF4B, EIF5A, EMP2, EXPH5, FABP5, FAM13A, FAM234B, FBN2, FBP1, FBXL5, FCN3, FGL2, FHL1, FIG4, FMO5, FPR3,
FUCA1, GALNT7, GBA3, GCLC, GLCE, GLO1, GM2A, GPNMB, GPX3, GSTM3, GUCY1A1, GUSB, HELLS, HILPDA, HMGB3, HNRNPH3, HOPX, HS3ST2, HSD11B1, IDO1, IGSF6, IMPA2, ITGA8, JAM2, KCNS3,
LGALS1, LGR5, LIPA, LPCAT1, LPXN, LRP4, LTA4H, LYZ, MAOA, MAP3K5, MAP7, MICU2, MINPP1, MLEC, MLPH, MMP1, MMP12, MREG, MSMB, MTCL1, MYBPC1, MYCN, MYOF, NDNF, NEBL,
NEDD9, NEFH, NNMT, NOTCH2, NOTCH2NLA, NPR3, NR2F1, NRIP3, NTS, NUDT11, P4HA1, PAPSS2, PAX6, PCSK1, PDLIM3, PGC, PHACTR2, PIAS3, PIN1, PITPNC1, PKD2, PLA2G7, PLCB3, PLEKHF2, PLPP1,
PPP1R3C, PPP3CA, PRG2, PROM1, PRUNE2, PSAP, PTCH1, PTGER4, PXDC1, QPCT, RAD23B, REEP1, REG3A, RFC3, RPS4Y1, RPS6KA1, S100A10, SCD, SCGB1A1, SCUBE2, SDC1, SEL1L3, SEMA3C, SERPINE2, SFTPA2,
SFTPB, SFTPC, SFTPD, SH3GL3, SHTN1, SLC15A2, SLC17A3, SLC25A14, SLC27A2, SLC3A1, SLC47A1, SORBS1, SPARCL1, SPINK2, SPINK4, SPOCK1, SRC, SRGN, ST6GALNAC2, STX7, TCIM, TGFBI, TGM2, TIAL1, TIMM22,
TMEM165, TMSB15A, TNC, TNKS2, TNNC1, TPD52, TPM2, TSPAN13, TTC39A, TUBA1A, TXNDC9, TXNIP, TYROBP, UNC13B, VAMP8, VAV3, VIM, WFDC1, XPO7, ZDHHC6, ZW10
